Organism: Mus musculus (genes given as human orthologs)
Source: ChEA3 benchmark signatures
Content: genes that go down after a single transcription factor is knocked out, knocked down or overexpressed (GEO study)

Genes (194):
AASS, ABHD3, ACOX2, ACOX3, ADAD1, AGR3, AHR, ALDH1A3, ANGPTL7, ANKRD36, ANXA13, AREG, ARG1, ARHGAP29, ASB14, ASTN2, B3GALT2, BMPR1B, CACNB4, CARF, CATSPER2, CCM2L, CCNB1IP1, CD14, CD163,
CD207, CD55, CD96, CD99L2, CDH17, CENPE, CEP250, CFH, CHIC1, CHRDL2, CLDN16, CLEC4D, CLTRN, CNR2, CNTN4, COL9A1, CSF2RA, CSN1S2BP, CSN3, CST6, CTSE, CYLC1, DEFA5, DEPTOR, DERL3,
DIXDC1, DLC1, DMRTB1, DNAJB13, DNAJC18, DNAJC5B, DRD2, EIF2AK2, ENAM, ENPP4, EQTN, ERG, ETV5, F11, FANCC, FGF23, FGF7, FMO4, FOLH1, FSHB, GABRP, GAD2, GBGT1, GDPD3, GJD4,
GLIPR1, GMFG, GNG13, GP5, GSTA1, H4C8, HAO1, HAS3, HEBP1, HESX1, HJURP, HKDC1, HORMAD1, HOXB1, HOXC8, HOXD8, HS6ST2, HSPA1A, IGFBP1, IL11, IL12A, IL13RA2, IL18R1, IL18RAP, INHBE,
IRAK1BP1, JPH1, KCNA7, KCNJ3, KIF5C, KRT20, KRT32, LBX1, LCT, LECT2, LORICRIN, MAPRE1, MMP20, MOV10L1, MOXD1, MPO, MS4A1, MUC15, MUCL1, MYF5, NANOG, NEBL, NMUR1, NPY2R, NR2E3,
NRL, OPN1SW, OPRPN, ORM2, PADI3, PCDH15, PCDH8, PCDHB16, PDE6G, PIP4K2B, PKHD1, PKHD1L1, PLCG1, PLEKHB1, PLPPR4, PMAIP1, POLR3GL, POU3F2, PPARA, PPP3R1, PTCRA, PTGR3, RAB38, RASA2, REG3G,
REG4, RHBDL3, RICTOR, RNF144B, RPL17, RPP25, RPRD1B, RSPO2, SACK1F, SGTB, SH2D1A, SH3PXD2A, SLAMF7, SLAMF8, SLC22A4, SLC2A2, SLC2A9, SLC34A2, SLC39A14, SMOC1, SOX7, SPIC, SPP2, ST3GAL6, STEAP1,
STK10, SYNPR, TBATA, TDO2, TLR1, TMEM171, TMEM87A, TMIGD1, TNFRSF8, TOR4A, TSGA13, UNC5C, UPK3A, UPK3B, USP18, XIST, XKR6, XRN2, ZBTB37

Experiment: VAX2 KO MOUSE GSE19626 CREEDSID GENE 2369 DOWN
